BRD-K36363294_I-BET151_HCC515_24_h_1.11_um
Homo sapiens, Harmonizome dataset LINCS L1000 CMAP Signatures of Differentially Expressed Genes for Small Molecules

Set type: small molecule perturbation
Association: gene-small molecule associations by differential expression of gene following small molecule perturbation
Measurement: gene expression by L1000 assay

Increased expression (65):
1060P11.3 ACVR1 ADI1 ADO AKR7A2 AKR7A3 ALDH3A2 ATP6V0D1 ATP6V0E1 BEX1 C14orf132 CD9 CLGN CPNE3 CSTB CTSA CTSD DUSP10 ECM1 EHD3 ENO2 FKBP1B FUCA1 GPR137B GPX1
GPX4 GSTM3 H1-2 H2AC25 H2AC6 H2BC12 H2BC12L H2BC21 H2BC4 H2BC5 H2BC6 H2BC7 H2BC9 H3C10 H4C8 ID1 LAMP2 LRPAP1 MAP1LC3B NQO1 PELI1 PGAP6 POLD4 PRAF2 RAB4A
RGS4 SAT1 SCAND1 SOD1 SPTSSA SQSTM1 STUB1 STXBP1 TMEM50A TPP1 TUBA1A TXNRD1 UCP2 XIST YPEL5

Decreased expression (120):
ACKR1, AEBP1, AGPAT5, ALDH1A1, APOBEC3B, ASPM, AXL, BIRC5, C1R, C1S, C3, CA12, CAV1, CCL19, CCL2, CCN1, CCNA2, CDC20, CDK1, CFD, CHRDL1, CILP, COL15A1, COL4A2, CPA3,
CTSG, CXCL14, CXCL9, DBF4, DDX3Y, DES, DLK1, DTL, ELOVL2, EPCAM, FABP5, FBL, FBLN1, FBN2, FEN1, FKBP11, FOSL1, GGCT, GGH, GINS1, HBEGF, HMGB2, HOPX, IGF1, IGFBP3,
IGFBP7, IGHM, IGL, IGLJ3, IGLL3P, IGLV2-23, IL7R, JCHAIN, JMJD6, KIF14, LMNB1, LOX, LSM5, LTF, MCM2, MCM4, MELK, MKI67, MMP9, MTA1, MYC, MYH11, NAV3, NDRG2, NFIB,
NOP56, P3H2, PCLAF, PCNA, PCOLCE, PDE4B, PDGFC, PDLIM1, PLA2G2A, PLAUR, PLK1, PLTP, POLE2, PPP1R1A, PTGDS, PYCR1, RGS2, RPS4Y1, RRM1, RRM2, SCGB2A2, SERPINE2, SERPINF1, SERPING1, SET,
SNRPB, SPARCL1, SRPX, STEAP1, SUV39H1, TAGLN, TFDP1, TGFBR2, THBS4, TM4SF1, TNC, TNNC1, TOP2A, TPSAB1, TPSB2, TRBC1, TSPAN4, TYMS, UCK2, VCAN
